Organism: Mus musculus (genes given as human orthologs)
Source: Harmonizome dataset RummaGEO Gene Perturbation Signatures
Set type: gene perturbation
Association: gene-gene perturbation associations by differential expression of genes across RNA-seq samples from NCBI GEO
Measurement: gene expression by RNA-seq

Increased expression (110):
ST8SIA6, GPSM2, OXCT1, SHCBP1, KIF20A, STMN1, CDC20, CCNB1, FGD3, CASP14, FBP1, HSPB8, AURKA, TGM5, SLC26A1, ADCY2, CDCA5, PCLAF, HP, CENPA, NT5E, ALOX5AP, ODAM, NKD2, TMEM54,
ASIP, FUT2, DYSF, GPR156, CNMD, HSD17B2, THEM5, MMP7, RUNX3, HMGB2, ARMC3, FBXO5, PGAM1, SAPCD2, CYP4B1, TPX2, NCAPG, CLCA2, RACGAP1, PLK1, CCNA2, CDH15, SOX11, ATP6V0A4, KIF2C,
PTGS1, E2F2, SP100, NCAPH, TRPV6, NEK2, TACC3, SGO2, CENPE, TMEM213, KIF18B, NUF2, KCNMB2, CDCA3, SPMIP3, BIRC5, IQGAP3, HOPX, DRAM1, AURKB, SPC25, CKAP2L, TLL2, USP18, CDK1,
FGFBP1, PHACTR1, AFAP1L1, BUB1B, RNASE1, CRB1, TXN, KIF23, C16orf89, TDRD12, RNF223, CDCA8, BST1, SNCA, NDC80, ENTREP1, ANKRD1, MAGEB16, BUB1, UBE2C, PBK, INCENP, NUSAP1, SSTR2, MLKL,
OAS3, PTPN22, CDCA2, HVCN1, MX1, MEGF6, SKA1, SCRG1, MELK, ESPL1

Gene set: GSE232631_4_v_2_brca2_mouse
mammary epithelium luminal progenitors wildtype bio rep strain mmtvcre brca2(fl/fl) trp53(fl/+) (lp) wt vs mammary epithelium luminal progenitors mmtvcre/brca2/trp53 knockdown bio rep strain mmtvcre brca2(fl/fl) trp53(fl/+) (lp) brca2ko (RummaGEO, )
Study: GSE232631
Link: https://rummageo.com/term-search?q=GSE232631
